Gene list: CPC013 VCAP 6H-BRD-K50140147-10.0
Species: Homo sapiens
Database: Enrichr library LINCS L1000 Chem Pert
Set type: genes differentially expressed after treatment with a drug or compound
Resource: https://clue.io/

Up-regulated or higher (30):
- ACTB (actin beta)
- ANXA11 (annexin A11)
- APOC1 (apolipoprotein C1)
- APOO (apolipoprotein O)
- ARHGAP28 (Rho GTPase activating protein 28)
- ASMT (acetylserotonin O-methyltransferase)
- ATP2B1 (ATPase plasma membrane Ca2+ transporting 1)
- ATXN10 (ataxin 10)
- ATXN7L1 (ataxin 7 like 1)
- BMP7 (bone morphogenetic protein 7)
- CA12 (carbonic anhydrase 12)
- CA14 (carbonic anhydrase 14)
- CDKN2A (cyclin dependent kinase inhibitor 2A)
- CORIN (corin, serine peptidase)
- DAP (death associated protein)
- DSG2 (desmoglein 2)
- HCG4 (HLA complex group 4)
- HLA-DMA (major histocompatibility complex, class II, DM alpha)
- KCNK1 (potassium two pore domain channel subfamily K member 1)
- KLHL21 (kelch like family member 21)
- LINC00588 (long independently transcribed non-coding RNA 588)
- MNAT1 (MNAT1 component of CDK activating kinase)
- NIPSNAP1 (nipsnap homolog 1)
- NOTCH1 (notch receptor 1)
- NPRL3 (NPR3 like, GATOR1 complex subunit)
- PHGDH (phosphoglycerate dehydrogenase)
- RALB (RAS like proto-oncogene B)
- SOS2 (SOS Ras/Rho guanine nucleotide exchange factor 2)
- SYK (spleen associated tyrosine kinase)
- TP53 (tumor protein p53)

Down-regulated or lower (22):
- RREB1 (ras responsive element binding protein 1)
- L1CAM (L1 cell adhesion molecule)
- MYO1F (myosin IF)
- SLC26A1 (solute carrier family 26 member 1)
- IL27RA (interleukin 27 receptor subunit alpha)
- IER3IP1 (immediate early response 3 interacting protein 1)
- IGFALS (insulin like growth factor binding protein acid labile subunit)
- ADI1 (acireductone dioxygenase 1)
- FAM50A (family with sequence similarity 50 member A)
- AKT1 (AKT serine/threonine kinase 1)
- EN2 (engrailed homeobox 2)
- CACNA1I (calcium voltage-gated channel subunit alpha1 I)
- KIF3B (kinesin family member 3B)
- GNAT1 (G protein subunit alpha transducin 1)
- LRP10 (LDL receptor related protein 10)
- NPAS2 (neuronal PAS domain protein 2)
- OR10J1 (olfactory receptor family 10 subfamily J member 1)
- KCNA2 (potassium voltage-gated channel subfamily A member 2)
- BIRC3 (baculoviral IAP repeat containing 3)
- CD164 (CD164 molecule)
- MARF1 (meiosis regulator and mRNA stability factor 1)
- CDKN2D (cyclin dependent kinase inhibitor 2D)
